Organism: Homo sapiens
Source: Enrichr library LINCS L1000 Chem Pert
Set type: genes differentially expressed after treatment with a drug or compound
Resource: https://clue.io/

Up-regulated or higher (29):
- ACTN1 (actinin alpha 1)
- ALDH2 (aldehyde dehydrogenase 2 family member)
- AMPD3 (adenosine monophosphate deaminase 3)
- ANXA3 (annexin A3)
- CD164 (CD164 molecule)
- CLIC5 (CLIC family member 5)
- CXCL5 (C-X-C motif chemokine ligand 5)
- DNAJB6 (DnaJ heat shock protein family (Hsp40) member B6)
- FABP5 (fatty acid binding protein 5)
- FKBP11 (FKBP prolyl isomerase 11)
- H1-0 (H1.0 linker histone)
- HLA-DQA1 (major histocompatibility complex, class II, DQ alpha 1)
- ID1 (inhibitor of DNA binding 1)
- IFITM1 (interferon induced transmembrane protein 1)
- IFITM2 (interferon induced transmembrane protein 2)
- IGHM (immunoglobulin heavy constant mu)
- IGL (immunoglobulin lambda locus)
- JCHAIN (joining chain of multimeric IgA and IgM)
- MXRA7 (matrix remodeling associated 7)
- NAMPT (nicotinamide phosphoribosyltransferase)
- RGCC (regulator of cell cycle)
- RPS6KA1 (ribosomal protein S6 kinase A1)
- SELENOW (selenoprotein W)
- SERPINB2 (serpin family B member 2)
- SMCO4 (single-pass membrane protein with coiled-coil domains 4)
- SPINK1 (serine peptidase inhibitor Kazal type 1)
- SPOCK2 (SPARC (osteonectin), cwcv and kazal like domains proteoglycan 2)
- SPP1 (secreted phosphoprotein 1)
- VDAC1 (voltage dependent anion channel 1)

Down-regulated or lower (22):
CSTA IL6 GALNT3 ADGRG2 PSMF1 POSTN SFRP4 SFRP1 FAS RARRES1 KCTD12 PSIP1 S100A7 TFRC KRT14 TBC1D9 MREG PTGER4 CCL19 STC1 KRT13 CFH

Gene list: LJP008 MCF7 24H-veliparib-1.11
